Organism: Homo sapiens
Source: Enrichr library LINCS L1000 Chem Pert
Set type: genes differentially expressed after treatment with a drug or compound
Resource: https://clue.io/

Up-regulated or higher (35):
- AHCYL2 (adenosylhomocysteinase like 2)
- ANKRA2 (ankyrin repeat family A member 2)
- APOC4 (apolipoprotein C4)
- ARRB2 (arrestin beta 2)
- ASGR2 (asialoglycoprotein receptor 2)
- AURKA (aurora kinase A)
- CA5BP1 (carbonic anhydrase 5B pseudogene 1)
- CAPN9 (calpain 9)
- CARTPT (CART prepropeptide)
- CCNC (cyclin C)
- CCND3 (cyclin D3)
- CD59 (CD59 molecule (CD59 blood group))
- CDC25B (cell division cycle 25B)
- CDKN2A (cyclin dependent kinase inhibitor 2A)
- CHML (CHM like Rab escort protein)
- CMAS (cytidine monophosphate N-acetylneuraminic acid synthetase)
- COPS8 (COP9 signalosome subunit 8)
- CTRB2 (chymotrypsinogen B2)
- DNAH6 (dynein axonemal heavy chain 6)
- EDA (ectodysplasin A)
- ENDOU (endonuclease, poly(U) specific)
- FBXL12 (F-box and leucine rich repeat protein 12)
- GABRQ (gamma-aminobutyric acid type A receptor subunit theta)
- GMFB (glia maturation factor beta)
- GOLGA1 (golgin A1)
- HLTF (helicase like transcription factor)
- HSPH1 (heat shock protein family H (Hsp110) member 1)
- IL6ST (interleukin 6 cytokine family signal transducer)
- KCNK1 (potassium two pore domain channel subfamily K member 1)
- KIF14 (kinesin family member 14)
- LAMB4 (laminin subunit beta 4)
- MELK (maternal embryonic leucine zipper kinase)
- NFIB (nuclear factor I B)
- RALGDS (ral guanine nucleotide dissociation stimulator)
- TMT1A (thiol methyltransferase 1A)

Down-regulated or lower (36):
ADAMTS8, CAMSAP2, CDK6, CEP164, COCH, DBH, DR1, FOXF1, GATA3, HFE, HNRNPH3, INPP5D, MAP2K2, MARCKS, MEIS3P1, MTMR7, MYLK, NBR1, NCR3, PCM1, PLEKHH3, POLR1HASP, PPP1R17, PSMA7, RPS28,
TCF20, TRIB3, UBR5, ZNF839, ZNF84, ZNF93, ZNHIT1, ZNRF4, ZP2, ZPBP, ZRSR2

Gene list: CPC008 PC3 6H-BRD-K58853583-10.0
